Organism: Homo sapiens
Source: Harmonizome dataset LINCS L1000 CMAP CRISPR Knockout Consensus Signatures
Set type: gene perturbation
Association: gene-gene associations by differential expression of gene A following perturbation of gene B
Measurement: gene expression by L1000 assay

Increased expression (249):
MAGEA3, TIMP3, LEF1, IFI44L, COL5A1, PCNA, MX1, APOA2, FN1, IFI44, MX2, XPO7, CRK, IFIT3, COL11A1, VCAN, MAGEA12, AGT, PHLDA1, CDC20, SCGB2A1, OAS3, CFI, MYH10, THBS2,
IFIT1, CASP10, BST2, SLC2A3, RGS16, FABP4, AHSG, CXADR, HNMT, H2BC5, EGR1, ID3, POSTN, MMP11, SFRP1, FERMT1, SIRT3, ZMIZ1, AFP, ALB, PLOD2, ASPN, LGALS3BP, SERPINA5, ISG15,
PCLAF, GNAS, KLF6, ACOX2, LAMB1, MECOM, IGFBP5, CCN2, ATF3, FOSB, PCYOX1, FCGBP, OXA1L, ISLR, MSX1, IFITM1, CXCL10, NT5E, CEACAM1, NCOR2, AKIRIN1, RSAD2, APOH, COL6A1, DNAJA1,
DDX21, COL9A3, PIM1, HSPA1A, FAM13A, UBXN7, MKNK2, KRT18, LRRFIP1, PCOLCE, SULT1A1, TRIM22, WNK1, SCNN1A, FGG, CPE, CHKB, CPM, ADD3, TNFAIP3, BRD7, OLFML2A, KIF2C, SAMD9, FNDC3B,
NID1, ADORA2B, GBP1, ID1, OPHN1, HSD11B2, ENPP1, MXRA5, COL3A1, PEG10, TCTA, IFIH1, SPARC, CRABP1, CTSZ, SULT1A2, TJP2, PHLDA2, AGPS, RFTN1, ARHGEF40, ABHD4, TMT1A, IRF1, IPO7,
MAN2A1, ACKR3, PHACTR4, H2AC6, VEGFA, FOS, SNX1, PODXL, ECM1, KYNU, DENND2B, IQGAP2, TM4SF1, PBX3, KCNN4, TENT5A, RHOBTB3, KPNB1, NFKBIE, PLS3, CXCL8, KIF14, U2SURP, LEPROT, GPRC5A,
LOX, AHCYL1, ITGA6, HLA-F, ABAT, FOXA2, PTTG1IP, RARRES2, IFI6, PLAUR, GOLIM4, COG7, TMEM230, TNFSF10, ADIPOR2, ORM1, PNN, ZFP36, RMND1, GPC3, PLOD3, NASP, LIPG, ANP32B, COL5A2,
VCL, EFHD1, XAF1, WEE1, NFIC, MAFB, PITX3, HLA-B, WAC, PACSIN3, ARG2, SPR, COL10A1, RBPJ, RBM34, SCRIB, ACADVL, OAS1, BFAR, PLCB4, HNRNPA2B1, TTR, EPB41L2, HMGA2, HEG1,
SELENBP1, AMOTL2, SMAD7, DDR2, NR4A2, TLE1, IGF1, SYNE3, HBEGF, ST3GAL1, OBSL1, ERBB3, GAS1, RSL1D1, PMAIP1, POLR2D, CAST, AKAP1, SCD5, A2M, HK2, SORD, FGA, GOLGA2, CDS2,
SERPINA1, SFRP4, CDC14B, FOSL1, FAM120A, IGF2BP2, IFI16, TWIST1, SP100, ID4, F3, ADM, ESR1, SH3TC1, MLXIP, CST1, ODAM, CFB, CA12, CDH1, NUCKS1, CDA, RIGI, CLPX

Decreased expression (249):
CSTA, IKZF1, S100P, TARP, NPTX2, CPA3, TPSAB1, MEF2C, E2F2, SLC3A1, SNAP25, TSPYL5, CXCL5, MGAM, POLE2, SST, SLC38A1, CTSW, RNASE1, AGR2, HOXC6, SRC, NKG7, APOD, ALOX15B,
NPY, TSPAN13, SCGB1A1, HOPX, RBKS, GNG11, DCLK1, ATP8A1, FGF13, NUDT11, ADI1, CYB5A, SLC25A14, ORC5, NTS, SYT1, ARHGAP29, DEFA4, HPGD, ODC1, GPR137B, CST7, ME1, AADAC, PRG2,
ADIRF, S100A8, CEP15, JCHAIN, ATP2B1, CARMIL1, FCGR2B, FAM3C, RLIG1, GALNT11, LSM5, PENK, MYT1L, CRYM, GPNMB, SNCA, ABCC4, WASF1, NIBAN1, RNASE2, TBX2, DEFA5, RARRES1, DOCK4, GALNT14,
REG1A, RPL36, REG1B, CFD, CEP57, ADAMDEC1, TP63, FABP7, CDH6, CLC, KRT10, FIS1, NSG2, IRX5, HOXC10, GALC, RNASEH2B, AKR7A2, TMSB15A, POP7, PSAT1, RNF167, DEGS1, AQP3, ACKR1,
CCL19, TEX30, C7, CCL18, ALOX5, TIMM9, MMRN1, CDKN3, NELL1, SLC25A17, QPCT, HAUS3, PPP1R3C, TMEM106B, KRT6A, GZMK, CD48, TYROBP, IFT27, SLC17A3, SLC37A4, HLA-DOB, RNASE3, TXNDC9, REG3A,
MAP3K5, CXCL12, GPM6A, SACS, PCLO, FABP6, BET1, CGRRF1, PPP3CB, PLCB1, ARPP21, ANKRD10, KLHL21, QSOX1, MYBPC1, SFTPA2, MMP1, SDHAF3, MAGED1, PREPL, POMZP3, SYNE1, ACACA, PMS2P5, DRG1,
VRK1, ATXN10, MAOA, FLRT3, HMGB3, AKR1B1, DEFB1, P2RY14, ENPEP, PERP, ITGA8, MPHOSPH9, PTGDS, NETO2, PIN1, WTAP, FEZ1, INA, DES, THAP1, TRIM36, DLD, SLC75A1, CD8A, BMP6,
RPP40, ENPP4, ZNF184, NR1H4, GZMA, C1QB, CCNF, STAT4, GULP1, S100A2, EFNB2, PDE10A, CAV2, IFNG, CDCA4, SOSTDC1, VCAM1, CTSG, CEP70, PRUNE2, SFTPC, LYVE1, DEFA6, KCNJ16, BABAM2,
CD2, YEATS4, BANK1, PDE4D, NNMT, AKR1B10, CITED2, EEF1E1, PPA2, CRIP2, TLE4, CSGALNACT1, CDH5, NUP58, ANKRD49, LAMP5, TMOD1, SFN, PCSK1, CXCL6, GNB2, SI, THAP12, ATP11B, CHCHD7,
AKR7A3, CALML5, EHHADH, COLEC11, SRPRB, DKK3, ZSCAN16, ATP5ME, SPINK2, CYBA, VWF, PTGS2, LDB2, HSD11B1, KLRK1, RAB40B, GUCY1B1, PKIG, PDE4B, ATP2B2, AQP4, MRPL49, MS4A3, HYOU1

Gene set: GJB4
gap junction protein, beta 4, 30.3kDa. This gene encodes a transmembrane connexin protein that is a component of gap junctions. Mutations in this gene have been associated with erythrokeratodermia variabilis, progressive symmetric erythrokeratoderma and hearing impairment. [provided by RefSeq, Dec 2009] (NCBI Entrez Gene Database, 127534)
Link: https://ncbi.nlm.nih.gov/gene/127534
